Organism: Homo sapiens
Source: Enrichr library LINCS L1000 Chem Pert
Set type: genes differentially expressed after treatment with a drug or compound
Resource: https://clue.io/

Up-regulated or higher (33):
FGFR4, ZNF821, ATF7IP, NRSN2, CA4, GNG5, VIPAS39, TP53BP1, H3C11, ZNF83, ENSA, CHN2, COLGALT2, BCAR3, HDAC6, ADRB3, ARHGAP35, GBE1, JPT2, ZNF862, ALOX5AP, C1orf35, PGM1, UTP14A, DPYSL4,
NRTN, DRD1, MTCL1, CASP1, ACSBG1, CYP17A1, APOBR, ADAMTS8

Down-regulated or lower (38):
- AASS (aminoadipate-semialdehyde synthase)
- ADCK2 (aarF domain containing kinase 2)
- AICDA (activation induced cytidine deaminase)
- AKAP13 (A-kinase anchoring protein 13)
- AKR1C3 (aldo-keto reductase family 1 member C3)
- ALDH18A1 (aldehyde dehydrogenase 18 family member A1)
- ALDH3A2 (aldehyde dehydrogenase 3 family member A2)
- BIN1 (bridging integrator 1)
- BRD4 (bromodomain containing 4)
- CASC3 (CASC3 exon junction complex subunit)
- CCNB1 (cyclin B1)
- CD4 (CD4 molecule)
- CPNE6 (copine 6)
- CPOX (coproporphyrinogen oxidase)
- DGCR6L (DiGeorge syndrome critical region gene 6 like)
- DNASE1L1 (deoxyribonuclease 1 like 1)
- DTL (denticleless E3 ubiquitin protein ligase adapter)
- FTSJ1 (FtsJ RNA 2'-O-methyltransferase 1)
- H2BC8 (H2B clustered histone 8)
- HHLA1 (HHLA1 neighbor of OC90)
- HSPA13 (heat shock protein family A (Hsp70) member 13)
- ID3 (inhibitor of DNA binding 3)
- IRS4 (insulin receptor substrate 4)
- KCNK7 (potassium two pore domain channel subfamily K member 7)
- KLHL20 (kelch like family member 20)
- KRAS (KRas proto-oncogene, GTPase)
- LHCGR (luteinizing hormone/choriogonadotropin receptor)
- MTERF3 (mitochondrial transcription termination factor 3)
- PTK2B (protein tyrosine kinase 2 beta)
- QKI (QKI, KH domain containing RNA binding)
- SMC3 (structural maintenance of chromosomes 3)
- TAF1D (TATA-box binding protein associated factor, RNA polymerase I subunit D)
- ZSCAN5A (zinc finger and SCAN domain containing 5A)
- ZSWIM1 (zinc finger SWIM-type containing 1)
- ZWILCH (zwilch kinetochore protein)
- ZWINT (ZW10 interacting kinetochore protein)
- ZXDB (zinc finger X-linked duplicated B)
- ZXDC (ZXD family zinc finger C)

Gene list: CPC017 HEPG2 6H-pp 2-10.0
